Organism: Rattus norvegicus
Source: Enrichr library DrugMatrix
Set type: genes differentially expressed in rat or human cells and tissues after a compound
Resource: https://ntp.niehs.nih.gov/drugmatrix/

Up-regulated or higher (278):
Ctss, B3GNT1, Srxn1, Emc10, Ankrd13c, Loxl1, Atp6ap2, Glod5, Tnfrsf12a, Ube2b, Cd63, Pabir1, Timm8a1, Sptbn1, Tns1, Snx3, Gstm1, Pbld1, Ugdh, Hk1, Vmp1, Rnf128, Hspa8, Etf1, Adora3,
Auh, Secisbp2l, Tent2, Osgin1, Nlgn2, Wbp1l, Mrps30, Decr1, Vegfa, Zfx, Mrps5, Spp1, Ppp1r1b, Sdcbp, Atp1b1, Msl2, Acox1, Rarres2, Fcgr3a, Cdv3l1, Pdia3, Epcam, Lcn2, LOC120101643, Tmem176a,
Cxcl11, Atp6v1a, Diaph1, Rps20, Npm1, Tmed9, Cul3, Fam180a, Dsp, Gstp1, Zfp36l2, Enc1, Nupr1, Csrp1, Rwdd4, Cnppd1, Churc1, Tmcc2, Glul, Prps1, Mtmr11, Srsf5, Ctsf, Ephx1, Acyp1,
Slc7a12, Litaf, Selenof, Chmp5, Rfc1, Tspan8, Stat3, Slc38a3, Shmt2, Tyrobp, Pex5, Il33, C1qbp, Ctsd, Jam2, Tprg1l, Akr7a3, Hibadh, Ctsl, Sub1, Cnn3, Trap1, Dstn, Ppp2r1b, Gpx2,
Slc34a2, Tpm4, Tmem252, Dis3l, Minpp1, Wbp2, Fhl1, Akap12, Rps8, Dync1i2, Sult1c2a, UGT1A6, Gclc, Adamts1, Abt1, Prodh1, Dnaja2, Slc22a12, Sulf2, Tmed7, Dst, Wls, S100a9, Akr1b1, Tsc22d4,
Cebpd, Plat, LOC690109, Tacstd2, Uty, Lmbrd1, Farsb, Immt, Irf2bpl, Nedd4l, Ndfip1, Plet1, Cdo1, Btg2, Etnk1, Sae1, Acaa2, Snx5, Tagln2, Gk, Gstt3, Acsl4, Tacr1, Stradb, Mgp,
Eps8, Rbm39, C17h6orf62-ps1, Ppfibp1, Rheb, C1qa, Ppp1cb, Glyatl2, C1qc, Txnip, Lrrfip1, Slc6a18, Dcn, Ctsh, C1qb, Itprid2, Cdh1, Cib1, Slc3a1, Acaa1b, P4hb, Fkbp5, Vnn1, Picalm, Ehhadh,
Ethe1, Pttg1ip, Mrps7, Uba2, Hadhb, Atp6v1f, Lgals3, Uqcrc2, Nqo1, Hnrnpa1, Tspan3, Tmbim6, Cldn7, Clcnka, Chd1l, Cox18, Stt3b, Pnrc1, Atp2b1, Mtch2, Hnrnpm, Sod2, Rpl23, Cyp2e1, Cp,
Acadvl, Gclm, Psmd6, Zfand6, Pyroxd2, Mccc1, Ivns1abp, Spcs3, Rbm3, Wdr13, Cxxc5, Myh9, Nfe2l2, Pfdn5, Rhoa, Txn1, Mrfap1, LOC103690178, Pnpla2, Eif5, Prpf39, Macrod1, Anxa1, Gdi2, Rnf19a,
Afg3l2, Ldhal1, Chmp6, Cdc50a, Pdlim4, Jade1, Pnrc2, Mtss1, Snrpel1, Gda, Atp1b3, Fgl2, RGD1561181, G3bp2, Popdc2, Cisd1, Derl1, Clu, S100a4, Lypla2, Psma6, Shisa5, Sypl1, Psme1, Herpud1,
Cldn3, Ddx6, Ldha, Rps3a, Serpina3n, Ddi2, Plekhb2, Ccl6, Swi5, Hmox1, Pgap6, Hspa5, Rpl10, Vim, Hnrnpk, Sert1, Esd, Pck1, Prss8, Cryab, Ubl3, Slc38a2, Sorbs1, Tmub1, Cstb,
Araf, Dab2ip, Klf6

Down-regulated or lower (322):
Aadat, Abcb6, Abhd14b, Acsm2, Acss2, Acta2, Acy1, Adi1, Afg1l, Akr1a1, Alad, Anapc11, Anapc2, Ankrd10, Anp32a, Anpep, Ap2m1, Apcs, Apoe, Arid2, Arpc1a, Arpin, Aspa, Atp5f1a, Atp5f1c,
Atp5f1d, Atp5mc1, Atp5mc2, Atp5mc3, Atp5mf, Atp5pb, Atp5po, Atp6v1c1, Babam2, Bckdhb, Bend5, Bex3, Bkgd, Bola3, Bri3, Bsg, C13h1orf115, C18h18orf32, Calb1, Calml4, Casr, Cbs, Ccdc126, Cela1, Ces1c,
Chpt1, Ciao2a, Cisd3, Clpx, Cltrn, Clybl, Cmc1, Commd6, Coprs, Cops6, Cops9, Cotl1, Cox14, Cox17, Cox5a, Cox7b, Cpq, Cpt1a, Crat, Crtap, Crym, Cuta, Cwc27, Cxcl12, Cyb5b,
Cycs, Dcxr, Ddc, Defb1, Degs1, Dgkg, Dhrs3, Dio1, Dnajc15, Dph3, Dpp7, Dram2, Dus1l, Dusp7, Eci3, Eef1b2, Eef2, Egf, Ehd1, Eif2s1, Eln, Erp29, Espn, Etfb, Ezr,
Fads1, Fahd1, Fam120a, Fam20c, Fbln5, Fbp1, Fbxw5, Fibp, Flna, Fmc1, Fmo1, Fn3k, Fos, Fth1, Fuom, Fxyd2, G0s2, G6pc1, Galnt11, Gatm, Gc, Ggh, Glb1, Glmp, Gng13,
Grhpr, Gsta2, Haao, Hadh, Hao2, Hcfc1r1, Hddc3, Hexa, Hnmt, Hsbp1, Hsd11b2, Hspe1, Htra1, Iah1, Id2, Igfbp2, Igfbp5, Igsf11, Inmt, Isoc2b, Itm2c, Jun, Khk, Kifc1, Pnp,
Krt7, Lactb2, Lamp1, Lamtor1, Lamtor3, Lamtor4, Ldhb, LOC302085, Lrp2, Lrpap1, Lsm10, Lypla1, Manbal, Mbd3, Mcee, Mcrip2, Me1, Mgst1, Micos10, Mpc1, Mpst, Mrpl15, Mrpl16, Mrpl17, Mrpl18,
Mrpl28, Mrpl30, Mrpl32, Mrpl41, Mrpl42, Mrpl53, Mrps14, Mrps16, Mrps24, Mrps25, Msmo1, Msrb1, Naxe, Ncbp1, Ndufa3, Ndufa5, Ndufaf8, Ndufb10, Ndufb11, Ndufb5, Ndufb7, Ndufb8, Nedd8, Nipsnap1, Nit1,
Nit2, Nrep, Nubp1, Odc1, Pacsin2, Pah, Papss1, Park7, Pcyt1a, Pdcd6ip, Pdzd11, Pdzk1ip1, Perp, Pfdn1, Pgcka1, Pgk1, Phpt1, Pkig, Plac8, Ppp1ca, Prc1, Prdx2, Prkra, Prmt2ip, Proc,
Prodh2, Prph, Prpsap2, Prxl2b, Psmb3, Psmd4, Psph, Ptgds, Pth2r, PTHR1, Ptpn23, Puf60, Pxmp2, Rab29, Rab5if, Ran, Rbm8a, Rbp1, Rdm1, Ren, Retsat, Rexo2, RGD1564906, RGD1565157, RGD1565889,
Rhcg, Rida, Rnf5, Rpl32, Rpl39, Rpl6, Rps11, Rps15, Rps17, Rps19, Rps6, Rybp, S100a1, Samm50, Scnm1, Scoc, Scrn2, Sdhb, Sdhd, Selenop, Serf2, Sesn1, Sgta, Slc16a1, Slc17a5,
Slc19a1, Slc22a1, Slc22a18, Slc22a2, Slc25a3, Slc25a45, Slc37a4, Slc6a8, Slc7a7, Smco4, Snrpb, Snx6, Sod1, Sostdc1, Sparc, Spp2, Stmn1, Stmp1, Tagln, Tbca, Tff3, Thap4, Thnsl2, Timm17a, Tmem126a,
Tmem14c, Tmem256, Tollip, Tpcn1, Tpt1, Trappc1, Trir, Tsen15, Tst, Tubb4b, Uap1l1, Umod, Upb1, Uqcc2, Uqcrh, Uxt, Vdac2, Vps29, Vrk3, Xpo1, Xylb, Zfp469

Gene set: Nimesulide-162 mg/kg in Corn Oil-Rat-Kidney-3d
